# DDX1

Organism: Homo sapiens
Source: Harmonizome dataset LINCS L1000 CMAP CRISPR Knockout Consensus Signatures
Set type: gene perturbation
Association: gene-gene associations by differential expression of gene A following perturbation of gene B
Measurement: gene expression by L1000 assay

DEAD (Asp-Glu-Ala-Asp) box helicase 1. DEAD box proteins, characterized by the conserved motif Asp-Glu-Ala-Asp (DEAD), are putative RNA helicases. They are implicated in a number of cellular processes involving alteration of RNA secondary structure such as translation initiation, nuclear and mitochondrial splicing, and ribosome and spliceosome assembly. Based on their distribution patterns, some members of this family are believed to be involved in embryogenesis, spermatogenesis, and cellular growth and division. This gene encodes a DEAD box protein of unknown function. It shows high transcription levels in 2 retinoblastoma cell lines and in tissues of neuroectodermal origin. [provided by RefSeq, Jul 2008] (NCBI Entrez Gene Database, 1653)

Increased expression (250):
S100A9, NVL, HTRA1, CA12, DEFB1, IPO13, BBOX1, BAMBI, S100A8, NT5E, DEGS1, TFPI2, WT1, FXYD2, SERPINB2, SLC3A1, GADD45A, PDZK1IP1, FTH1, CA2, HOXC10, RALB, CTSD, HSPA2, CHI3L1,
TIMM22, VNN1, CDH16, KRT14, IVNS1ABP, CLC, BPHL, ALDH8A1, NOX4, DIPK1A, STK10, PIEZO1, ARG1, PEG10, UROD, PRG2, VCAM1, MYO5A, AKAP8, PCK1, EMX2, GPNMB, HBD, CAPG, LCN2,
GPR137B, BEX4, AOC1, UBE2L6, RGS1, PHLDA2, ANPEP, KLK5, TUBB2A, SCGB2A1, MMP8, HSD11B2, ADM, PRKAR2B, IGLL1, SNCA, CYFIP2, HSPA1A, DPP4, CPSF4, GREM1, MVP, PPP1R16B, OGDHL, SGK1,
INAVA, CEACAM8, ATP6V1B1, CRISP3, PSMB9, TRIP6, MAD1L1, NDRG1, PLAAT4, RPL10, KYNU, ABCC4, AZGP1, IER5, HOXB2, CXCL12, CCL5, AKAP9, ATF3, FRMD4B, GLDC, UCHL1, PPP1R1A, YPEL5, DEFA4,
PIK3CA, PLCL1, CST7, S100A12, VEGFA, RHCG, LINC00623, CRYAB, ITGA4, KL, GPX3, CXCL10, HDAC9, CAMK2N1, NCF1C, COG7, PTK2B, ARMCX1, IFI44L, PFKP, CNIH4, SLC18A1, TRAPPC6A, NOP53, PTPRK,
TPST2, BCL2A1, ACSM3, PHACTR1, FOS, PRTN3, RAB17, RAPGEF3, ZC3H12A, GALNT14, TCL1A, PLAAT3, SLCO4C1, CRELD2, HSPA6, LGALS2, REXO2, USP3, CTNND1, RIPK2, DCT, SLC7A7, LZTS3, KLK7, H2BC5,
EVC, IRF7, PRKD1, PITPNC1, CD38, PIK3CD, BTK, STK26, IDO1, RAP1GAP2, MAST3, HCRT, CSNK2A2, CDK14, SNHG32, KMO, FLRT3, MAST4, CLDN8, DOCK10, H2AC6, ARL4C, COBLL1, FAM107A, ARHGEF2,
SUGCT, CLIP2, HGD, MAFF, ASS1, WDR26, CAPN3, SIRPA, EHD1, NOTCH1, DPYS, SPPL2B, ZGPAT, UPB1, OGA, QPRT, CBS, RIPK4, PPP1R15A, ZNF395, JMJD6, DLEU1, MEIS2, CXCL11, CYP4A11,
LYRM4, BLNK, SLAMF7, POLR2D, APOBEC3G, RAB13, CTPS1, DPEP3, LXN, TES, PRSS8, ERCC1, RDH5, FBXO28, PLA2G15, DEF8, PPP1R7, CD52, TOX3, SPRED2, DNAJB2, ITPKB, RCAN1, GMPR, DENND2B,
ITM2C, SCGB2A2, PIK3CB, TLN1, ARHGAP22, TM7SF2, TEX30, SYNE3, FMO1, GTPBP1, NEU1, HAO2, RHOC, PAPSS2, ACP3, FGFR4, CALML3, ZNF394, SP100, NPIPB3, SERPINE1, MYH10, BPI, PRKRIP1, QPCT

Decreased expression (249):
METRN, DKK1, MYBPC1, BMP4, AGR2, TNNC1, TTN, ACTA1, SERPINB5, LYZ, LGR5, MGP, MYL2, CFD, PLA2G2A, S100P, KLHL41, MYO5C, SELENOP, COL15A1, SUB1, MYL1, CST3, RAD23B, FZD6,
MFAP4, OLFM4, TPM3, EEF1A2, AKR1B10, TFF3, SPARCL1, CKM, PDLIM3, GPX2, PGC, SLN, PRDX2, MYOT, COQ8A, MSX1, RRAGA, TNNC2, ID1, TSPAN8, DES, MYH2, PTCH1, DLK1, PCSK5,
TCIM, CSRP3, ACTC1, NLRP2, ALDH1A1, COL14A1, DIO2, FGFR1, MB, ELN, ABHD3, STAT3, DMD, TNNI2, CD163, KRT19, H1-0, ANOS1, CADM1, HNRNPA0, SPINT2, PBX1, SPINK1, BTBD3, THBS4,
ARID4A, FBXO11, SMPX, PKIA, ACSL5, EPB41L4B, RYR1, MTUS1, ALDH1A3, DCPH1, CEACAM5, ATP1A2, GPC3, NFATC3, TSPAN13, MAP2K6, F13A1, TNNI1, ALCAM, GRIA2, GLUL, APLP2, FOXF1, MYOZ2, SYNM,
PTGIS, PRKDC, NR2F1, EFR3A, PAPSS1, MYOZ1, CA3, PLPP2, TIMM17B, LDB3, SNAP25, GSTT1, FHL1, OLFM1, NTRK2, KIF20A, PSMD11, ACTB, CXCL5, PSD3, ELK3, SLC39A6, PYROXD1, IGF1, IKBKE,
ALDH3A1, TBX3, MECOM, LAPTM4B, REG3A, NAT1, C1S, SIAH2, TMEM100, EIF4G1, SPTSSA, ENO3, CASQ2, TSPAN7, VPS35, SCGB1A1, NLGN4X, F2RL1, GNA11, KRT13, ARMC1, FOXF2, DHRS2, SEC23A, AKAP7,
P2RY14, TPM2, NUCKS1, ASNS, TACC1, HSPB7, ANXA5, MDFIC, TMEM70, ISL1, ACKR1, TAF15, ATP2A2, HMGB1, CNTN1, INSR, CDS1, KANK2, MSL1, TNS3, ASF1A, PYGM, SRSF1, FCGRT, CAAP1,
SCAMP1, ACTN2, RBM3, DUOX2, DSG3, PRPS2, TCAP, SCAF11, LAMA2, FABP7, ENPP2, FSTL1, LGALS13, ITGA6, ANO1, CYP2B6, ADORA2B, KIF14, RALGDS, MYL11, CDCA4, COL6A2, CILP, MMP12, SLCO1B3,
PCSK1, SCD5, NES, GMDS, SERPINA3, NDNF, SLC7A11, MEF2C, RELN, DDHD2, FBLN1, IDE, NIPSNAP2, TPI1, PHACTR2, RMI1, RHOBTB3, NFIB, RAD51AP1, MEX3D, CTNNA2, DEFA5, OSR2, CD320, SIRT3,
CASQ1, ASPH, RHOA, CD93, FBLN5, SLIT2, C1R, VWF, NKX2-1, CTSE, DAZAP1, HEPH, MBIP, ODAM, DIXDC1, MYBPC2, IFT74, GOLPH3, CFH, AGPAT5, CEP55, GALNT12, TRDN, DPYSL2

Link: https://ncbi.nlm.nih.gov/gene/1653
